Gene list: CPC007 A375 24H-ncgc00188536-01-10.0
Species: Homo sapiens
Database: Enrichr library LINCS L1000 Chem Pert
Set type: genes differentially expressed after treatment with a drug or compound
Resource: https://clue.io/

Up-regulated or higher (147):
- APOE (apolipoprotein E)
- PTMA (prothymosin alpha)
- TSSK2 (testis specific serine kinase 2)
- DTNA (dystrobrevin alpha)
- HNF4G (hepatocyte nuclear factor 4 gamma)
- IPO7 (importin 7)
- ABCA6 (ATP binding cassette subfamily A member 6)
- ATXN2L (ataxin 2 like)
- ARHGAP19 (Rho GTPase activating protein 19)
- P4HA2 (prolyl 4-hydroxylase subunit alpha 2)
- INKA2 (inka box actin regulator 2)
- PATJ (PATJ crumbs cell polarity complex component)
- HUNK (hormonally up-regulated Neu-associated kinase)
- GTF2E2 (general transcription factor IIE subunit 2)
- LDAH (lipid droplet associated hydrolase)
- NPY (neuropeptide Y)
- PCNA (proliferating cell nuclear antigen)
- CCDC59 (coiled-coil domain containing 59)
- KLHL26 (kelch like family member 26)
- NCR1 (natural cytotoxicity triggering receptor 1)
- CEP104 (centrosomal protein 104)
- ABCF2 (ATP binding cassette subfamily F member 2)
- ATP6V0A1 (ATPase H+ transporting V0 subunit a1)
- CPOX (coproporphyrinogen oxidase)
- FOXC2 (forkhead box C2)
- RELB (RELB proto-oncogene, NF-kB subunit)
- ATP5MJ (ATP synthase membrane subunit j)
- PTPRF (protein tyrosine phosphatase receptor type F)
- ALG12 (ALG12 alpha-1,6-mannosyltransferase)
- CNMD (chondromodulin)
- DCAF11 (DDB1 and CUL4 associated factor 11)
- KIF18B (kinesin family member 18B)
- DYSF (dysferlin)
- UTP14A (UTP14A small subunit processome component)
- EI24 (EI24 autophagy associated transmembrane protein)
- ITM2B (integral membrane protein 2B)
- NREP (neuronal regeneration related protein)
- ITGB3 (integrin subunit beta 3)
- REG1CP (regenerating family member 1 gamma, pseudogene)
- ITPR1 (inositol 1,4,5-trisphosphate receptor type 1)
- CACNG5 (calcium voltage-gated channel auxiliary subunit gamma 5)
- ELF5 (E74 like ETS transcription factor 5)
- DLGAP2 (DLG associated protein 2)
- UBQLN2 (ubiquilin 2)
- COL2A1 (collagen type II alpha 1 chain)
- MPP3 (MAGUK p55 scaffold protein 3)
- COIL (coilin)
- IDS (iduronate 2-sulfatase)
- ADAMTS7 (ADAM metallopeptidase with thrombospondin type 1 motif 7)
- DGCR11 (DiGeorge syndrome critical region gene 11)
- CD44 (CD44 molecule (IN blood group))
- MTCL1 (microtubule crosslinking factor 1)
- TBC1D1 (TBC1 domain family member 1)
- NR0B2 (nuclear receptor subfamily 0 group B member 2)
- NPTN (neuroplastin)
- SYTL2 (synaptotagmin like 2)
- ICAM2 (intercellular adhesion molecule 2)
- GPR22 (G protein-coupled receptor 22)
- COPZ1 (coat protein complex I subunit zeta 1)
- POLR2I (RNA polymerase II subunit I)
- GNA15 (G protein subunit alpha 15)
- ITGA7 (integrin subunit alpha 7)
- PRPF18 (pre-mRNA processing factor 18)
- HEMK1 (HemK methyltransferase 1, mitochondrial release factors N(5)-glutamine)
- ARSD (arylsulfatase D)
- NPHP4 (nephrocystin 4)
- MELK (maternal embryonic leucine zipper kinase)
- HACL2 (2-hydroxyacyl-CoA lyase 2)
- CLN8 (CLN8 transmembrane ER and ERGIC protein)
- MAPRE3 (microtubule associated protein RP/EB family member 3)
- CCR9 (C-C motif chemokine receptor 9)
- C11orf71 (chromosome 11 open reading frame 71)
- HSPH1 (heat shock protein family H (Hsp110) member 1)
- CEP76 (centrosomal protein 76)
- CCND2 (cyclin D2)
- EPHX2 (epoxide hydrolase 2)
- PRKAA2 (protein kinase AMP-activated catalytic subunit alpha 2)
- JAG2 (jagged canonical Notch ligand 2)
- PTPN21 (protein tyrosine phosphatase non-receptor type 21)
- PIH1D1 (PIH1 domain containing 1)
- ACAA2 (acetyl-CoA acyltransferase 2)
- INTS9 (integrator complex subunit 9)
- IPO9 (importin 9)
- PRCP (prolylcarboxypeptidase)
- ODR4 (odr-4 GPCR localization factor homolog)
- AFF1 (ALF transcription elongation factor 1)
- TAOK1 (TAO kinase 1)
- CAPN10 (calpain 10)
- HUS1 (HUS1 checkpoint clamp component)
- UBE2C (ubiquitin conjugating enzyme E2 C)
- HOMER2 (homer scaffold protein 2)
- CHD8 (chromodomain helicase DNA binding protein 8)
- EN1 (engrailed homeobox 1)
- ARHGAP33 (Rho GTPase activating protein 33)
- CACNA1I (calcium voltage-gated channel subunit alpha1 I)
- CASP1 (caspase 1)
- TAX1BP1 (Tax1 binding protein 1)
- HAVCR1 (hepatitis A virus cellular receptor 1)
- NR2E3 (nuclear receptor subfamily 2 group E member 3)
- PNP (purine nucleoside phosphorylase)
- SMG7-AS1 (SMG7 antisense RNA 1)
- SLC27A3 (solute carrier family 27 member 3)
- DICER1 (dicer 1, ribonuclease III)
- KCNQ2 (potassium voltage-gated channel subfamily Q member 2)
- DYRK2 (dual specificity tyrosine phosphorylation regulated kinase 2)
- CCND1 (cyclin D1)
- COPZ2 (coat protein complex I subunit zeta 2)
- CHRNA4 (cholinergic receptor nicotinic alpha 4 subunit)
- ITPK1 (inositol-tetrakisphosphate 1-kinase)
- ARHGAP35 (Rho GTPase activating protein 35)
- HSP90B1 (heat shock protein 90 beta family member 1)
- KCNA1 (potassium voltage-gated channel subfamily A member 1)
- AKR1B1 (aldo-keto reductase family 1 member B)
- LAP3 (leucine aminopeptidase 3)
- BSPRY (B-box and SPRY domain containing)
- PAGR1 (PAXIP1 associated glutamate rich protein 1)
- SZRD1 (SUZ RNA binding domain containing 1)
- FLJ42627 (uncharacterized LOC645644)
- BTF3P11 (basic transcription factor 3 pseudogene 11)
- ARID4B (AT-rich interaction domain 4B)
- H2BC4 (H2B clustered histone 4)
- AMPH (amphiphysin)
- ABCD3 (ATP binding cassette subfamily D member 3)
- KDM3A (lysine demethylase 3A)
- CALU (calumenin)
- DDX31 (DEAD-box helicase 31)
- SMNDC1 (survival motor neuron domain containing 1)
- CPNE6 (copine 6)
- WASHC3 (WASH complex subunit 3)
- TAF4 (TATA-box binding protein associated factor 4)
- AURKA (aurora kinase A)
- PGAM1 (phosphoglycerate mutase 1)
- WWC2 (WW and C2 domain containing 2)
- NPTX1 (neuronal pentraxin 1)
- RAD50 (RAD50 double strand break repair protein)
- ARL6IP1 (ARL6 interacting reticulophagy regulator 1)
- MLEC (malectin)
- JPT2 (Jupiter microtubule associated homolog 2)
- IGHM (immunoglobulin heavy constant mu)
- TAF1A (TATA-box binding protein associated factor, RNA polymerase I subunit A)
- C1orf116 (chromosome 1 open reading frame 116)
- BCL6 (BCL6 transcription repressor)
- ABR (ABR activator of RhoGEF and GTPase)
- SMYD3 (SET and MYND domain containing 3)
- GAPDH (glyceraldehyde-3-phosphate dehydrogenase)
- TSKU (tsukushi, small leucine rich proteoglycan)
- RASL12 (RAS like family 12)

Down-regulated or lower (103):
ADCY2 AKAP13 AKAP9 AKTIP AMZ2 ANKRD12 APIP AQP1 AQP5 ARL4C ASAP3 ATF7IP ATN1 ATXN7L1 BABAM2 BIRC2 CA5BP1 CACYBP CALM1 CALM3 CASKIN2 CBX1 CD1B CD81 CDC5L
CDHR1 CDKN2A CEBPD CENPN CEP97 CGGBP1 CHIC2 CHN2 CKB CLIC4 COL1A1 COPB2 CPS1 CPS1-IT1 CRB1 CSGALNACT2 CTR9 CUL4A CUL4B CX3CL1 CYB5R4 DAAM2 DBP DBT DENR
DHRS2 DIAPH1 DLD DLK2 DNAH3 DUSP22 DYRK1B EBP ELK1 EP300 ERAP1 ERLIN1 ETF1 ETV5 EVA1B FAM114A2 FOS FXR1 GHR GYG2 HADHB HDGFL3 HDLBP HHEX HSD17B12
JUN KDSR KIAA0753 KSR1 LBR LRP10 MAMLD1 NIBAN1 NPRL3 NTRK2 PEBP1 PLPP1 PSMG1 RAB11FIP2 RAB21 RETREG2 RPA1 RPL23AP7 SKIC8 SNHG20 SYNGR3 TBP TLE1 TMCO1 TNFRSF4
USP6NL ZNF132 ZNF451
